Organism: Homo sapiens
Source: Enrichr library LINCS L1000 Chem Pert
Set type: genes differentially expressed after treatment with a drug or compound
Resource: https://clue.io/

Up-regulated or higher (93):
ADAMTS7, ADD3, AMDHD2, ANXA11, APBA1, APMAP, APOE, ARL4A, ATP2B1, ATP2C1, AURKA, BCL7C, BID, BMP15, BTF3P11, C1orf116, CACNG4, CACNG5, CALU, CAPN10, CCDC177, CCDC25, CCDC30, CCHCR1, CCND2,
CHD8, CLDN7, CNMD, CNOT4, COPS7B, COPS8, CYP51A1, DDB2, DDX19A, DDX60, DGCR6L, DNAJB4, DR1, EDA, EI24, EIF5B, ELAVL2, ELOVL6, ENC1, FOXC2, GABRA3, GDF10, GNL3L, GTSE1, H2BC4,
H2BC8, HAB1, HADHA, HERC6, HSPA1L, IFNGR1, IFT74, INKA2, ISYNA1, ITGA7, ITGB3, ITPR2, KCNK1, KCNN4, KDM4A, KLHL21, LMO4, MACROH2A1, MPC2, NR0B1, NR0B2, NR1H2, NRP2, NTRK2, ODR4,
P4HA2, PGRMC1, PPP1R12B, PPP1R13L, PPP2R5D, PROM1, PRPF18, PTK2B, PTPRO, RAD50, RHOV, SLC27A3, SZRD1, TCERG1, TOR1AIP1, TRAM2, UBQLN2, ZSCAN32

Down-regulated or lower (94):
ACTB, ACTG1, ADCK2, AGL, AMD1, ANAPC5, ANKRD12, ANO10, AOX1, APPBP2, ARID1A, ASCL1, ASGR1, ATOSB, ATP5MG, ATP5MJ, ATP6V0A1, ATP8B4, ATRX, B3GNT3, BCAR3, BCL6, CALML3, CAMSAP1, CCL8,
CD81, CDC16, CDH4, CDKN1C, CEP85, CES3, CIAPIN1, COA1, COL4A6, COL5A1, CRB1, CREB1, CSF1, CSGALNACT2, CYP1A2, DCK, DCT, DDR2, DDX10, DEGS1, DENR, DEPDC1, DLD, DOP1A, DUSP3,
EGFR, EID1, EPB41L1, ERGIC3, ETAA1, ETF1, ETV6, FMO2, GABRA5, GK, GPATCH3, GPLD1, GRN, GRWD1, GTPBP4, H2AC8, HAX1, HES1, HNF4A, KIF15, KIFBP, LAGE3, LAMA2, LINC00472, LRRC41,
LSR, MYL9, MYO1F, NENF, NRIP3, NT5DC2, PCLAF, PEBP1, PLEKHH3, PRUNE1, PSME2, RADX, RUVBL1, SLC1A4, STAT5B, TBC1D9, TG, TM9SF3, WASF3

Gene list: CPC005 A375 24H-vegf receptor 3 kinase inhibitor, maz51-10.0
